pyrvinium-2957
Homo sapiens, Harmonizome dataset CMAP Signatures of Differentially Expressed Genes for Small Molecules

Set type: small molecule perturbation
Association: gene-small molecule associations by differential expression of gene following small molecule perturbation
Measurement: gene expression by microarray

Increased expression (100):
LDLRAD4, FRY, RHOB, SH3TC1, ABCG1, ACOT11, IL24, H2BC8, H3C2, SAT1, TARP, HBEGF, NFKB2, SIGLEC7, JAG1, CASP1, NR4A3, KANSL1L, SAMSN1, ID2, NR4A2, LAX1, SH2D2A, CREM, AREG,
EGR3, CXCL3, CLCF1, BDNF, RTCA, FOSL2, GGA1, FOSB, CDS1, SLC6A12, RXRA, COL4A2, SOCS3, PRDM1, IL23A, QPRT, COLQ, ARL4C, BCL3, FOS, INHBA, C5AR1, GRAMD2B, CNTN1, GABARAPL1,
EPHB6, RUFY3, REL, PDE4D, HLA-DPA1, CCL20, SIK1, SKIL, AVPI1, ID3, DUSP1, DUSP2, GEM, PDE4B, PLAUR, FCMR, CHST2, RHOD, BIRC3, IER3, MCF2L, JUNB, TAPT1, PDLIM2, THBS1,
H2AC8, AURKA, CD70, FTH1, EXD3, RND1, CXCL2, TYMP, STON1, MT2A, H4C5, OSM, HOXA5, DUSP4, STX11, LILRA2, BTG2, NFKBIA, CEP72, MYL12A, TNFAIP6, NR4A1, HEY1, GPR183, CRABP2

Decreased expression (99):
- ADM (adrenomedullin)
- ADORA2B (adenosine A2b receptor)
- ADRB2 (adrenoceptor beta 2)
- ALDH18A1 (aldehyde dehydrogenase 18 family member A1)
- ATP6V0E2 (ATPase H+ transporting V0 subunit e2)
- BNIP3 (BCL2 interacting protein 3)
- BNIP3L (BCL2 interacting protein 3 like)
- C2CD2 (C2 calcium dependent domain containing 2)
- CCDC51 (coiled-coil domain containing 51)
- CCNE1 (cyclin E1)
- CCNE2 (cyclin E2)
- CCR2 (C-C motif chemokine receptor 2)
- CFAP298 (cilia and flagella associated protein 298)
- CHMP7 (charged multivesicular body protein 7)
- COA7 (cytochrome c oxidase assembly factor 7)
- CWF19L1 (CWF19 like cell cycle control factor 1)
- CX3CR1 (C-X3-C motif chemokine receptor 1)
- CYBRD1 (cytochrome b reductase 1)
- DHRS3 (dehydrogenase/reductase 3)
- DHRS7B (dehydrogenase/reductase 7B)
- DHRS9 (dehydrogenase/reductase 9)
- EGLN1 (egl-9 family hypoxia inducible factor 1)
- ENO2 (enolase 2)
- F3 (coagulation factor III, tissue factor)
- FASTKD5 (FASTK mitochondrial RNA regulator 5)
- FCGR2B (Fc gamma receptor IIb)
- GCHFR (GTP cyclohydrolase I feedback regulator)
- GCLM (glutamate-cysteine ligase modifier subunit)
- GIMAP6 (GTPase, IMAP family member 6)
- GJA1 (gap junction protein alpha 1)
- HCAR3 (hydroxycarboxylic acid receptor 3)
- HELLS (helicase, lymphoid specific)
- HILPDA (hypoxia inducible lipid droplet associated)
- HSPA4L (heat shock protein family A (Hsp70) member 4 like)
- INSIG2 (insulin induced gene 2)
- KDM3A (lysine demethylase 3A)
- KLHL26 (kelch like family member 26)
- LINS1 (lines homolog 1)
- LRRC42 (leucine rich repeat containing 42)
- MBTPS2 (membrane bound transcription factor peptidase, site 2)
- MCM3AP-AS1 (MCM3AP antisense RNA 1)
- MCMBP (minichromosome maintenance complex binding protein)
- METTL8 (methyltransferase 8, tRNA N3-cytidine)
- MLC1 (modulator of VRAC current 1)
- MOSPD3 (motile sperm domain containing 3)
- MSRB1 (methionine sulfoxide reductase B1)
- MYBL1 (MYB proto-oncogene like 1)
- MYC (MYC proto-oncogene, bHLH transcription factor)
- NCF1C (neutrophil cytosolic factor 1C (pseudogene))
- NDRG1 (N-myc downstream regulated 1)
- NEDD9 (neural precursor cell expressed, developmentally down-regulated 9)
- NFE2 (nuclear factor, erythroid 2)
- NPIPB3 (nuclear pore complex interacting protein family member B3)
- NR1D2 (nuclear receptor subfamily 1 group D member 2)
- NUDT13 (nudix hydrolase 13)
- OXSM (3-oxoacyl-ACP synthase, mitochondrial)
- P4HA1 (prolyl 4-hydroxylase subunit alpha 1)
- PBX3 (PBX homeobox 3)
- PCYT2 (phosphate cytidylyltransferase 2, ethanolamine)
- PDK1 (pyruvate dehydrogenase kinase 1)
- PDSS1 (decaprenyl diphosphate synthase subunit 1)
- PHACTR1 (phosphatase and actin regulator 1)
- PIGA (phosphatidylinositol glycan anchor biosynthesis class A)
- PIP5K1C (phosphatidylinositol-4-phosphate 5-kinase type 1 gamma)
- PLAG1 (PLAG1 zinc finger)
- PLOD1 (procollagen-lysine,2-oxoglutarate 5-dioxygenase 1)
- PLOD2 (procollagen-lysine,2-oxoglutarate 5-dioxygenase 2)
- PNOC (prepronociceptin)
- POLA2 (DNA polymerase alpha 2, accessory subunit)
- POP1 (POP1 ribonuclease P/MRP subunit)
- PRDM13 (PR/SET domain 13)
- PTGES2 (prostaglandin E synthase 2)
- R3HCC1L (R3H domain and coiled-coil containing 1 like)
- RAPGEF6 (Rap guanine nucleotide exchange factor 6)
- RFXAP (regulatory factor X associated protein)
- RGS13 (regulator of G protein signaling 13)
- RLF (RLF zinc finger)
- RRAGA (Ras related GTP binding A)
- SALL2 (spalt like transcription factor 2)
- SLC2A5 (solute carrier family 2 member 5)
- SLC6A8 (solute carrier family 6 member 8)
- SPP1 (secreted phosphoprotein 1)
- STBD1 (starch binding domain 1)
- TCTN1 (tectonic family member 1)
- TLCD3A (TLC domain containing 3A)
- TMEM45A (transmembrane protein 45A)
- TSFM (Ts translation elongation factor, mitochondrial)
- TUBB6 (tubulin beta 6 class V)
- UBE2O (ubiquitin conjugating enzyme E2 O)
- UNG (uracil DNA glycosylase)
- URB2 (URB2 ribosome biogenesis homolog)
- VGLL4 (vestigial like family member 4)
- WDR3 (WD repeat domain 3)
- WT1-AS (WT1 antisense RNA)
- ZBED1 (zinc finger BED-type containing 1)
- ZBED8 (zinc finger BED-type containing 8)
- ZNF395 (zinc finger protein 395)
- ZNF574 (zinc finger protein 574)
- ZNF654 (zinc finger protein 654)
